Organism: Homo sapiens
Source: Enrichr library LINCS L1000 Chem Pert Consensus Sigs
Set type: genes differentially expressed after treatment with a drug or compound
Resource: https://maayanlab.cloud/sigcom-lincs/#/Download

Up-regulated or higher (244):
FAM171A1, FEZ1, ENPEP, CD177, ZG16, SLC7A1, RREB1, SATB2, GPC4, GLB1L, FOXJ3, PLBD1, MAP2K5, CYBA, DMBT1, REEP1, GNAS, FUT8, POLR2I, ELOVL2, DKK1, LAPTM5, CST1, GAL, REG1A,
EIF5A, MGAM, AQP1, ABCG2, FHIT, FMO1, IL17RB, ASNS, KCNJ16, RNF167, CFH, ASS1, LMO2, SOD2, PDE4B, RTN2, ZIC1, SLC7A11, PTGIS, CALU, GALNT7, FCER1G, DENND3, DNTT, NELL2,
CCNB1IP1, CXCL14, AKAP12, BCL3, MME, KIF1A, PDE4D, CSGALNACT1, SRGN, CFI, PADI2, EDN3, KLHDC2, GALC, MPP1, TOMM20, SLC2A5, MAPT, CALCOCO2, AGT, ARMCX3, CHST12, EFNA1, CA2, SLC46A3,
PLS1, RGS5, LTF, DPP8, PLVAP, SLC4A1, ADA, STOM, AQP4, ANOS1, HBD, LXN, TNIK, CLCA1, MAPKAPK2, ANK3, NEO1, CD93, ANXA3, FXR1, MAP2K6, TARBP1, OXA1L, FGF13, SUV39H1,
DDX21, ADGRF5, ARHGDIB, CASP10, SLC17A3, CD79A, SERPINB9, RRAGD, SMURF2, PLIN2, IL32, LRP5, DEFA5, S100P, TMEM255A, GATM, ACAA2, JCHAIN, APOC2, PRPS1, ITGA6, GNAQ, CTH, HBB, UBE2C,
CA12, NME4, RHOF, CAMP, GPA33, INHBB, TESC, DLD, DGKD, SPARCL1, RNF43, RELB, TRIP6, RETREG1, IFI27, SPOCK2, SNX5, PTPRE, ANAPC13, SPRY1, LTA4H, GSDME, SLC16A1, POLR1D, NUP43,
CIRBP, VWF, RNASET2, DEFA6, FCGBP, HERPUD1, RCAN1, NRN1, LAMP3, TYROBP, FAM8A1, CHAC1, ASRGL1, SELENBP1, SCUBE2, ITPRID2, CD320, SOSTDC1, TARP, UCHL1, TFPI, PLAAT3, PDZD8, ARMCX2, STC2,
ENOPH1, CLIC4, ENPP4, STK32B, BUB1B, ICAM2, FKBP11, NEFM, TMEM38B, IQGAP2, GOLGA8H, OLFML2A, WTAP, NES, IFITM1, PLK2, PLAAT4, CXCL8, ZEB1, ALDH2, BASP1, AHSP, PBLD, UBE2J1, SST,
FRZB, CLCN3, MACROD1, AUTS2, PCK2, LRP4, COL3A1, HNRNPL, TRIM44, ARHGAP29, CBS, CXCL1, ZNF423, NINJ1, UGT2B17, IFITM3, IMPDH2, MXRA8, SERPING1, ANP32B, LCN2, OLFM4, SERPINI1, AHCYL2, COG5,
SLC39A8, MPPED2, CDH5, SLC4A4, GNA11, ALAS2, SLC26A3, IFITM2, PPA2, PIM2, ORM1, RAPGEF2, PSAT1, C2, NPM3, NID2, REG3A, KCNJ2, PRPF4

Down-regulated or lower (244):
ABR, ACLY, ACP6, ACSL3, ADAM28, AHNAK, AKAP7, AKR1C1, AKR1C2, AKR1C3, AMIGO2, ANXA2, ANXA5, APOBEC3G, APOD, ASPH, BCAP31, BCL2A1, BHLHE41, BLNK, BTG3, C1RL, C7, CALD1, CAST,
CCL19, CCN3, CCNB1, CCR2, CD1D, CD52, CD9, CETN2, CHN1, CKS2, CLCA2, CLTA, CLU, CMAS, CNIH4, COL11A1, COL7A1, COMP, COPS7A, COQ8A, CRCT1, CREB3, CRIP2, CRISP3, CRYBG1,
CSRP1, CST6, CSTA, CXCL13, CYP4B1, CYP51A1, DAAM1, DCBLD2, DCLRE1C, DEFB1, DHCR24, DHCR7, DHRS2, DNAJA1, DNAJB1, DOCK10, DSTN, DUSP1, EBP, EIF4A3, EMP1, EMP2, ENO2, EOGT, EPHX3,
EREG, ESRP1, ETV1, FASN, FCER1A, FDFT1, FDPS, FGFBP1, FLNA, FLRT2, FN1, GABRE, GAS1, GLUL, GOLT1B, GPNMB, GPR87, GRB7, GSN, HMG20B, HMGCR, HOXC6, HPGD, HS3ST3A1, HSPA6,
HSPA8, IDI1, IDS, IL1RN, IL7, IL7R, IMPA2, INSIG1, ITGA1, JAG1, KCTD12, KLK6, KRT13, KRT14, KRT15, KRT17, KRT5, KRT6A, KRT6B, KRT7, LAMB3, LDLR, LMNA, LONP2, LTB,
LY6E, MAFB, MAP3K5, MAP7, MATN2, MCL1, MEIS1, MICAL3, MPZL2, MREG, MSMO1, MT1X, MTA1, MTM1, NAGK, NCK1, NDRG1, NFKBIB, NOTCH2, NQO1, NSDHL, NUSAP1, OAT, PCDHGA3, PCDHGC3,
PDGFC, PDLIM5, PEG3, PERP, PFKP, PGD, PHLDA1, PHLDA2, PHTF2, PI3, PKM, PLXNB2, PNPLA3, POLR2K, POR, PPL, PRELP, PRPS2, PSCA, PTPN13, PYGB, RAP2A, RDH11, RECQL, RGS17,
RHCG, RIPK4, RNF128, RPL10, S100A10, S100A14, S100A2, S100A7, S100A8, S100A9, SC5D, SCAND1, SCD, SCEL, SCGB2A1, SCNN1A, SDC4, SEMA3C, SERPINA5, SERPINB2, SERPINB3, SFRP1, SHB, SHC1, SHROOM2,
SLC20A1, SLC27A2, SLC2A6, SLC38A6, SLC39A6, SLCO4A1, SPIB, SPINK1, SPRR1A, SPRR1B, SPRR3, SQLE, SRD5A1, SRSF1, STAR, SUSD4, TACSTD2, TAGLN2, TANK, TBC1D8, TBX3, TES, TGFBR2, TIGAR, TLR4,
TMEM45A, TMEM50B, TMEM97, TOB1, TPM2, TRIB2, TRIM29, TUBB6, UBQLN2, UPK1B, VDAC1, VDR, WNT5A, WT1, YWHAQ, YWHAZ, ZEB2, ZNF185, ZNF750

Set: BML-266
